Organism: Homo sapiens
Source: Harmonizome dataset Carcinogenome Chemical Perturbation Carcinogenicity Signatures
Set type: small molecule perturbation
Association: gene-small molecule perturbation associations by differential expression of gene following small molecule perturbation
Measurement: gene expression by L1000 assay

Increased expression (41):
- MLLT11 (MLLT11 transcription factor 7 cofactor)
- PRR15L (proline rich 15 like)
- H2BC12 (H2B clustered histone 12)
- IKBKE (inhibitor of nuclear factor kappa B kinase subunit epsilon)
- CHN1 (chimerin 1)
- NR3C1 (nuclear receptor subfamily 3 group C member 1)
- BLMH (bleomycin hydrolase)
- CIAO3 (cytosolic iron-sulfur assembly component 3)
- GPATCH8 (G-patch domain containing 8)
- E2F2 (E2F transcription factor 2)
- NR1H2 (nuclear receptor subfamily 1 group H member 2)
- UBQLN2 (ubiquilin 2)
- CARMIL1 (capping protein regulator and myosin 1 linker 1)
- CHMP6 (charged multivesicular body protein 6)
- SMARCD2 (SWI/SNF related BAF chromatin remodeling complex subunit D2)
- ABHD4 (abhydrolase domain containing 4, N-acyl phospholipase B)
- FZD7 (frizzled class receptor 7)
- NUDT9 (nudix hydrolase 9)
- RXYLT1 (ribitol xylosyltransferase 1)
- GARRE1 (granule associated Rac and RHOG effector 1)
- MEST (mesoderm specific transcript)
- CRTAP (cartilage associated protein)
- LCN2 (lipocalin 2)
- GSTZ1 (glutathione S-transferase zeta 1)
- VGLL4 (vestigial like family member 4)
- DYRK3 (dual specificity tyrosine phosphorylation regulated kinase 3)
- HOXA10 (homeobox A10)
- CTNNAL1 (catenin alpha like 1)
- GATA3 (GATA binding protein 3)
- EEF1AKMT3 (EEF1A lysine methyltransferase 3)
- CEBPZ (CCAAT enhancer binding protein zeta)
- DKKL1 (dickkopf like acrosomal protein 1)
- TGFBR2 (transforming growth factor beta receptor 2)
- ADGRG1 (adhesion G protein-coupled receptor G1)
- PPARG (peroxisome proliferator activated receptor gamma)
- POLDIP2 (DNA polymerase delta interacting protein 2)
- ATP9B (ATPase phospholipid transporting 9B)
- PROP1 (PROP paired-like homeobox 1)
- CASP10 (caspase 10)
- MELK (maternal embryonic leucine zipper kinase)
- NEDD4 (NEDD4 E3 ubiquitin protein ligase)

Decreased expression (26):
LDHD, MAPK13, LSM5, OXA1L, TARBP1, SLC7A5, KDM3A, CHMP4B, PCCB, EIF5, PKIG, RAI14, FGFR4, HEATR1, PTPRK, ZNF586, CCNB1, HMGCS1, TLE1, ETFB, SNRNP35, LAMP5, DNM1L, RBM34, TLCD3A,
CAND2

Gene list: CRCGN010_HEPG2_24H:G11
phenyl-b-naphthylamine 2.49 um perturbation at 24 h in HEPG2 (Carcinogenome)
